Organism: Homo sapiens
Source: Harmonizome dataset LINCS L1000 CMAP Signatures of Differentially Expressed Genes for Small Molecules
Set type: small molecule perturbation
Association: gene-small molecule associations by differential expression of gene following small molecule perturbation
Measurement: gene expression by L1000 assay

Increased expression (69):
1060P11.3, ACKR3, AHNAK, ANKRD28, ANKRD36B, APBB2, ASPN, CAP2, CAV1, CBLB, CCN2, CCNG2, CHI3L1, CLEC2B, COL10A1, COMP, CPD, CXCR4, CYTH1, DMTF1, DST, EFEMP1, EFHD1, EMP1, F3,
FBN2, FHL1, FKBP1B, FN1, FST, G0S2, GBP2, GPX3, GSTM3, HTRA1, ICAM2, IGF1R, IGKV4-1, IL1R1, ITGAV, KLF9, LMO4, LPIN1, LPL, MAOA, MFAP5, MGP, NEAT1, NHERF1, NPIPB3,
NRCAM, PEG10, PEG3, PHKA1, POSTN, RBP1, RBP4, RGCC, SPARCL1, THBS1, THBS4, TLE1, TMT1A, TNS3, TRAM2, TRPS1, VWF, WDR19, ZIC1

Decreased expression (34):
- ACP3 (acid phosphatase 3)
- ADO (2-aminoethanethiol dioxygenase)
- APOD (apolipoprotein D)
- ATP10B (ATPase phospholipid transporting 10B (putative))
- C2CD2 (C2 calcium dependent domain containing 2)
- CBR3 (carbonyl reductase 3)
- CCND2 (cyclin D2)
- CDC25A (cell division cycle 25A)
- CEACAM5 (CEA cell adhesion molecule 5)
- CXCL11 (C-X-C motif chemokine ligand 11)
- CYP4B1 (cytochrome P450 family 4 subfamily B member 1)
- DEGS1 (delta 4-desaturase, sphingolipid 1)
- DYNLT3 (dynein light chain Tctex-type 3)
- ENC1 (ectodermal-neural cortex 1)
- GSPT2 (G1 to S phase transition 2)
- IGFBP6 (insulin like growth factor binding protein 6)
- LGALS3BP (galectin 3 binding protein)
- LSM5 (LSM5 homolog, U6 small nuclear RNA and mRNA degradation associated)
- MAPK1IP1L (mitogen-activated protein kinase 1 interacting protein 1 like)
- MRPS2 (mitochondrial ribosomal protein S2)
- MSMB (microseminoprotein beta)
- MYLK (myosin light chain kinase)
- NELL2 (neural EGFL like 2)
- NKX3-1 (NK3 homeobox 1)
- PARM1 (prostate androgen-regulated mucin-like protein 1)
- PIP (prolactin induced protein)
- PLCB4 (phospholipase C beta 4)
- RCAN1 (regulator of calcineurin 1)
- RGS2 (regulator of G protein signaling 2)
- SLC44A4 (solute carrier family 44 member 4)
- TESC (tescalcin)
- TM9SF3 (transmembrane 9 superfamily member 3)
- TOX3 (TOX high mobility group box family member 3)
- TSPAN8 (tetraspanin 8)

Set: BRD-K40175214_torin-1_MCF10A_3_h_0.04_um
